Gene list: CRCGN010_HEPG2_24H:M18
Species: Homo sapiens
Database: Harmonizome dataset Carcinogenome Chemical Perturbation Carcinogenicity Signatures
Description: isoniazid 1.26 um perturbation at 24 h in HEPG2 (Carcinogenome)
Set type: small molecule perturbation
Association: gene-small molecule perturbation associations by differential expression of gene following small molecule perturbation
Measurement: gene expression by L1000 assay

Increased expression (20):
P4HTM EVL LCN2 UBQLN2 MSRA CCNA1 CXCL2 GPATCH8 DYNLT3 CARMIL1 KLHL9 DDX42 ADRB2 CCL2 PEX11A LPAR2 CYCS RRAGA PPARG AMDHD2

Decreased expression (25):
- OXA1L (OXA1L mitochondrial inner membrane insertase)
- IARS2 (isoleucyl-tRNA synthetase 2, mitochondrial)
- ZNF586 (zinc finger protein 586)
- TLCD3A (TLC domain containing 3A)
- ZMIZ1 (zinc finger MIZ-type containing 1)
- DNM1L (dynamin 1L)
- HERPUD1 (homocysteine inducible ER protein with ubiquitin like domain 1)
- TARBP1 (tRNA guanosine 2 -O-methyltransferase TARBP1)
- CCDC86 (coiled-coil domain containing 86)
- ST6GALNAC2 (ST6 N-acetylgalactosaminide alpha-2,6-sialyltransferase 2)
- POLR2I (RNA polymerase II subunit I)
- NT5DC2 (5'-nucleotidase domain containing 2)
- DDX3Y (DEAD-box helicase 3 Y-linked)
- HSD17B11 (hydroxysteroid 17-beta dehydrogenase 11)
- CDC20 (cell division cycle 20)
- KDM3A (lysine demethylase 3A)
- PPP2R5E (protein phosphatase 2 regulatory subunit B'epsilon)
- CNDP2 (carnosine dipeptidase 2)
- CDKN1B (cyclin dependent kinase inhibitor 1B)
- PCNA (proliferating cell nuclear antigen)
- PDHX (pyruvate dehydrogenase complex component X)
- WDR62 (WD repeat domain 62)
- RRP12 (ribosomal RNA processing 12 homolog)
- EIF5 (eukaryotic translation initiation factor 5)
- ARID5B (AT-rich interaction domain 5B)
